Gene set: LJP006 A549 24H-Y-39983-10
Species: Homo sapiens
Database: Enrichr library LINCS L1000 Chem Pert
Set type: genes differentially expressed after treatment with a drug or compound
Resource: https://clue.io/

Up-regulated or higher (37):
AOC1 CA12 CD9 CDC42 CDKN2A COXFA4L2 CRIP1 CX3CL1 CXCL13 CXCR4 EIF5A ENO2 GALNT14 GFUS GUCY1A1 HBE1 KRT14 KRT16 LTF MALL MSX1 NELL2 NOTCH3 NPY1R P4HTM
PAWR PPIG PTGS2 PTPRK RAP1GAP SLC25A14 SLC6A8 STC2 TPD52L2 UGDH XIST ZNF91

Down-regulated or lower (46):
LAMB1, GLIPR1, PLAGL1, CCN1, TP53, TGFBI, ATF5, BCHE, TSPAN8, CFH, SERPINE1, SNX7, GADD45B, GRB14, GGH, FLRT2, ATF3, TPM1, PLA2G2A, CXCL8, SEMA3C, PLCB4, DPYSL2, PAN2, ALDH1A3,
PLXNC1, WIPI1, TCN1, BNIP3L, S100A8, SNAP25, TGFBR2, PTGDS, MGP, ENPP1, HSD11B1, HBB, AOX1, APOD, DNM1, SRPX, LGALS1, ACSL1, ALCAM, PTGIS, SRGN
